# BRD-K46137903_-666_HT29_6.0_h_10.0_um

Organism: Homo sapiens
Source: Harmonizome dataset LINCS L1000 CMAP Signatures of Differentially Expressed Genes for Small Molecules
Set type: small molecule perturbation
Association: gene-small molecule associations by differential expression of gene following small molecule perturbation
Measurement: gene expression by L1000 assay

Increased expression (77):
- 1060P11.3
- ADCY1 (adenylate cyclase 1)
- ADM (adrenomedullin)
- APOB (apolipoprotein B)
- ARL4C (ARF like GTPase 4C)
- ARNT2 (aryl hydrocarbon receptor nuclear translocator 2)
- BEX4 (brain expressed X-linked 4)
- CAMK2N1 (calcium/calmodulin dependent protein kinase II inhibitor 1)
- CD40 (CD40 molecule)
- CDC42EP3 (CDC42 effector protein 3)
- CELSR1 (cadherin EGF LAG seven-pass G-type receptor 1)
- CHI3L1 (chitinase 3 like 1)
- COL1A2 (collagen type I alpha 2 chain)
- CRYBG1 (crystallin beta-gamma domain containing 1)
- CXCL10 (C-X-C motif chemokine ligand 10)
- CXCL11 (C-X-C motif chemokine ligand 11)
- CXCR4 (C-X-C motif chemokine receptor 4)
- CYCS (cytochrome c, somatic)
- DPYD (dihydropyrimidine dehydrogenase)
- DRAM1 (DNA damage regulated autophagy modulator 1)
- EFEMP1 (EGF-like fibulin extracellular matrix protein 1)
- EIF5A (eukaryotic translation initiation factor 5A)
- ENC1 (ectodermal-neural cortex 1)
- EXT1 (exostosin glycosyltransferase 1)
- FCHO1 (FCH and mu domain containing endocytic adaptor 1)
- FEZ1 (fasciculation and elongation protein zeta 1)
- FGFR2 (fibroblast growth factor receptor 2)
- FILIP1L (filamin A interacting protein 1 like)
- FZD5 (frizzled class receptor 5)
- GATA3 (GATA binding protein 3)
- GMPR (guanosine monophosphate reductase)
- GPNMB (glycoprotein nmb)
- H1-2 (H1.2 linker histone, cluster member)
- H2AC6 (H2A clustered histone 6)
- HERPUD1 (homocysteine inducible ER protein with ubiquitin like domain 1)
- HLA-DQA1 (major histocompatibility complex, class II, DQ alpha 1)
- HOPX (HOP homeobox)
- HOXB2 (homeobox B2)
- HSD17B6 (hydroxysteroid 17-beta dehydrogenase 6)
- HSPA6 (heat shock protein family A (Hsp70) member 6)
- IER5 (immediate early response 5)
- IGFBP7 (insulin like growth factor binding protein 7)
- IL13RA1 (interleukin 13 receptor subunit alpha 1)
- LUM (lumican)
- MME (membrane metalloendopeptidase)
- MPZL2 (myelin protein zero like 2)
- MTFR1 (mitochondrial fission regulator 1)
- NFE2L3 (NFE2 like bZIP transcription factor 3)
- NOX4 (NADPH oxidase 4)
- NRGN (neurogranin)
- NT5E (5'-nucleotidase ecto)
- ORC1 (origin recognition complex subunit 1)
- PDE4A (phosphodiesterase 4A)
- PDPN (podoplanin)
- PIK3CA (phosphatidylinositol-4,5-bisphosphate 3-kinase catalytic subunit alpha)
- PRKAR2B (protein kinase cAMP-dependent type II regulatory subunit beta)
- PRR15L (proline rich 15 like)
- RASGRP1 (RAS guanyl releasing protein 1)
- SCPEP1 (serine carboxypeptidase 1)
- SERPINA1 (serpin family A member 1)
- SGK1 (serum/glucocorticoid regulated kinase 1)
- SHB (SH2 domain containing adaptor protein B)
- SHOX2 (SHOX homeobox 2)
- SLC2A3 (solute carrier family 2 member 3)
- SLC5A3 (solute carrier family 5 member 3)
- SOCS2 (suppressor of cytokine signaling 2)
- SPARC (secreted protein acidic and cysteine rich)
- STS (steroid sulfatase)
- TFAP2C (transcription factor AP-2 gamma)
- THBS2 (thrombospondin 2)
- TMEM158 (transmembrane protein 158)
- TMEM176B (transmembrane protein 176B)
- TNFSF10 (TNF superfamily member 10)
- TNFSF4 (TNF superfamily member 4)
- TRIB3 (tribbles pseudokinase 3)
- TRIM13 (tripartite motif containing 13)
- TRIM2 (tripartite motif containing 2)

Decreased expression (42):
CXCL8, PPIF, NFIB, TGFBR3, DDX3Y, THBS4, PRKCZ, PEBP1, RPS11, EIF1AY, BUD23, CXCL1, MAMLD1, RRS1, TENT5A, PKN2, FOLR1, LPL, HS3ST1, SCD, FABP5, PPP3CA, ALDOA, HSPD1, TCFL5,
PLAC8, GPX3, SFN, LAPTM4B, TSPAN8, S100A2, TESC, SYNCRIP, TNPO1, SPINT2, SLC27A2, TFF3, KLHL21, TCN1, DLG5, ARMCX6, KPNB1
